Gene set: thioguanosine-6643
Species: Homo sapiens
Database: Harmonizome dataset CMAP Signatures of Differentially Expressed Genes for Small Molecules
Set type: small molecule perturbation
Association: gene-small molecule associations by differential expression of gene following small molecule perturbation
Measurement: gene expression by microarray

Increased expression (98):
ABCF2, ACSBG1, ACVR1B, ADAM22, ADAM3A, ADGRE2, AHSG, ANGEL2, ANGPT2, APOLD1, ARHGAP28, ARPIN, ASPHD1, BLZF1, BMP8A, BTBD18, BUB1, CACNB4, CCDC170, CCL23, CDH10, CEL, CFHR4, CGA, CLEC4A,
CTNS, CYP2U1, DIMT1, ELN, ENPEP, FAM162A, FAXDC2, FGF18, FGF3, FLOT1, FOS, FRMD4B, FRZB, GFER, GUCA1B, HOXD10, HTR2A, HTR6, HTR7, IFNA2, KCNAB1, KIR2DL1, KIR2DL5A, KLF13, KLHL20,
KRT23, LDHC, LILRB3, LINS1, LOC157562, LOC1720, LSAMP, N4BP2L2, NCAM1, NCR2, NOVA2, NUP88, ORC5, PALM, PDZK1, PKD2L2, PLD1, PPP3R1, PRMT2IP, PSMB1, PSTPIP2, PTGER3, QSER1, RALGAPA1, RASGRF1,
RBM34, RBM48, RGS12, RIN3, RNASE2, RND1, RPL10L, RUNX1, SBNO1, SCN5A, SSX1, ST3GAL6, SUPT20H, TNP2, TRIM49, TRMT44, TRPC4, UCN, ZFX, ZNF3, ZNF350, ZNF440, ZNF613

Decreased expression (100):
ACAP2, ACSL4, ACTR8, ADRB2, AHCTF1, ALPK1, ARHGEF28, ARRB2, ASPSCR1, BAZ1A, BCL2L2, BUB1B, C10orf88, C3, CABYR, CATSPERZ, CDC73, CLDN4, CLDN8, CMAS, CSTF3, CWF19L1, DCAF4, DIXDC1, DMTN,
DNAJC17, DNMBP, EDIL3, GMEB1, GPALPP1, GTPBP2, HAUS6, HCFC2, HDAC7, HYMAI, IL7R, INPP1, INTS9, KIF11, KMT5A, LEMD3, LIG4, LOC730101, LTN1, MAP4K2, MAP4K3, METTL4, MFHAS1, MRTFB, MYBL1,
NAA15, NCS1, NDC80, NEDD4, NHLRC2, NLK, NOC3L, ODF2, OR7E47P, OSMR, PALMD, PARP16, PCOLCE, PER3, PLCD1, PLEKHA5, PLEKHA6, POLA2, PPWD1, PRICKLE3, R3HCC1L, RFWD3, RGS17, RMND1, ROCK2,
RPP25, SCAI, SCHIP1, SCYL2, SIX1, SLC35C1, SNHG3, SP140L, SSBP3, SUPT3H, TARS2, TMEM131L, TMEM62, TP53BP2, TRAPPC12, TRMT13, TSKU, TTC27, TUBGCP5, VPS54, ZFC3H1, ZFP30, ZNF675, ZW10, ZXDC
